Organism: Homo sapiens
Source: Harmonizome dataset Carcinogenome Chemical Perturbation Carcinogenicity Signatures
Set type: small molecule perturbation
Association: gene-small molecule perturbation associations by differential expression of gene following small molecule perturbation
Measurement: gene expression by L1000 assay

Increased expression (1000):
DLK1, WIF1, PACSIN3, NTSR1, HYOU1, VPS11, PARP16, KIAA0513, DFFB, SMIM40, DPF1, GPR162, MAGEL2, SALL1, CFAP69, SHC3, RBM15B, KRT83, KCND1, ARPIN-AP3S2, IQSEC2, TRPM2, NFKBIL1, RAB15, PCDHGB5,
PRR7, ZNF444, BAHD1, PYHIN1, GJC2, GPR63, DRC4, CELA2B, ASIC2, COLEC10, STYK1, FAM174B, LDAF1, PRSS16, HBA1, PDE6A, ZNF671, DNAH7, WDTC1, VPS33A, CDH20, GNG3, TRANK1, AQP8, TMEM121,
AP3M2, INSL5, DAGLA, SHFL, CYP2A13, MOGAT3, DHRS2, PICK1, SRCAP, CACNG2, TMOD1, CNNM2, NALF1, PSKH1, SLC30A3, CCDC71, UPK1A, SHC2, VWA5A, CNGA1, LEFTY1, ZNF835, CD101, PSME3IP1, DRD5,
RAPGEF1, FSHB, TFAP4, CCDC9, ADGRB1, CRYGB, SALL2, WFS1, N4BP3, ZBTB22, SEC14L5, SLC2A4, MOCS1, ARC, MADD, VIPR1, SPINT4, RASAL1, NOSIP, TRIM11, CSTPP1, CAB39L, TMEM223, ZNF710, TMEM143,
TBC1D17, IQSEC3, PNMA3, RPUSD2, TRIM24, NPY4R2, AMHR2, TRHDE, PRH1-TAS2R14, STIM1, GPRIN2, KCNQ3, CDK20, FAM131B, CLEC5A, SIGLEC5, ATP1B2, HMGXB3, DIO3, ATF7IP2, ZNF787, ADAM21, NXPH3, CNTNAP3B, EGF,
AGTR2, RARG, SIX6, ENTREP2, SLC14A1, PTPRK, RHEX, DPP6, MPP2, SLC24A4, CTXND1, SLC9A3, GIT1, SV2A, CA5A, ANKRD44, BRINP1, CLBA1, TUT1, PDE1B, UCP1, SOX13, ST8SIA5, CRIPTO3, MMP15,
SERPINB10, ARHGAP44, CA7, GNL1, ARID3B, GFRA4, HCAR3, DNAJC17, PCDHB8, UPK2, PRAMEF13, RAB43, AMT, TSPO2, CHST4, RAX, FKBP6, CYP2F1, KIAA0319, NRSN2, SIGLEC6, SOX3, CDIP1, MMP23B, CCDC106,
BCAS1, NYX, BBS9, DNAH9, RBPJL, SPTBN5, NRGN, ZNF205, NFIX, WSCD1, SHPK, SEMA6B, APOBR, SLC22A13, KCNA10, HAO1, GNGT2, EPB41L5, SPHK2, BCORL1, SORCS3, PLA2G2F, ZNF816, KCNJ5, AIPL1,
CCDC81, APOL1, PMFBP1, ETV6, APOE, GRM5, CPNE6, S1PR2, CETN1, KCNJ4, PRKCE, SLC4A3, FRMD1, PARP11, WRNIP1, AMOT, IGSF1, ORAI2, TMEM53, GRTP1, GFM1, PLIN2, CLCN6, TBL1Y, ATRNL1,
IRF9, SAMD4B, LRRTM2, FN3K, BSN, CAMK2B, SLC30A4, PPIB, GPR3, GNA14, ADGRL1, NLGN3, EPB41L1, PTP4A3, GAL3ST4, REC8, DNAH6, ART4, REEP2, CNNM4, ITM2C, PCDHA10, EPN2, CCDC33, ADAM30,
CCRL2, SLC17A7, B3GALT4, FOXJ2, SLITRK2, ZC4H2, GRIN2A, TM6SF1, ODAD2, CAMKV, RANBP3, LIN28A, SDK2, B3GALT5, ZBTB7C, LHX3, PITX3, SCAMP5, H6PD, SLC22A17, LGMN, CEP72, ADM2, ADAP1, MAD2L1BP,
C5AR2, TRAIP, CCL15, PARM1, SYN2, PAX8, ZFAND3, VPS9D1, ASIC4, DDAH2, ARHGDIG, IL9R, FAM90A1, OR7A17, NTN3, RGL4, SLC15A3, CCDC82, IL25, CARD14, IFNW1, TSHB, SLITRK3, CNKSR2, TERT,
TRIM45, RANBP10, KCNA1, GRIK3, SLC8A2, PIK3R5, PRRG2, BRS3, ARHGEF16, TLN2, WNT2B, SCARF1, B3GAT1, SNTG1, ERN1, ERMAP, RNF25, AMBP, CD300C, MAPK8IP2, CPLX2, HPS1, KCND2, MAGIX, TMC7,
TAL1, AOC2, LRIG2, THRB, RNF122, PSPN, RLBP1, PHF13, FRMPD4, HPCAL4, ICAM5, PTAFR, TMCC2, CNMD, HBE1, MYOZ3, KLK15, GIPR, UGT2A1, EEF1AKMT4-ECE2, MYL3, GPR132, SPI1, GNAT1, DNAI4,
SOX2, C2CD2, BMP4, TCEA2, CRYBB1, HABP2, MYH14, PPIL6, LBP, NCR1, VPS50, DCAF16, ONECUT1, CUL7, ITIH1, A4GNT, CAMK1G, LGALS9C, ZBTB3, GCC2, MAGED4B, UNC13A, PILRA, PTGIR, NME5,
ZNF701, SPATA17, GMPR, CPLX3, PIERCE1, MLLT1, TAF1C, MROH9, ITGB3, TSPOAP1, HESX1, CACNA1E, PDCD1, MIER2, FBXL7, KRT19, CNIH3, CACNG3, EFNB3, FICD, ADH1A, CCL7, STON1-GTF2A1L, GRK1, MKS1,
PRSS50, OR1G1, VPS37C, AGAP2, CAPN1, CSF1, ASGR1, BTNL2, MAPK11, TRPV5, CUEDC1, NXPH4, CYP26A1, KISS1, ZDHHC4, ZNF446, ACVR2B, SLC1A6, NFAT5, ARRB2, SCN4A, POU5F1, RAB6B, TBX6, HOXC5,
BICRA, FOXJ1, COL19A1, ITIH4, GRAMD1C, SHANK1, SARM1, FOXC2, CYBB, GALR1, HRH4, CCT8L2, GRPR, ANKS1B, TRAPPC6A, OR10J1, TMEM8B, RNASEL, GHRH, KCNJ10, SYNGR1, LHCGR, TRIM49B, RAPGEFL1, PCDHGA11,
FLRT1, TP73, KCNH1, UBE2O, TJP3, MYO16, APOL5, GUCY2F, CLCA4, HTR6, SLC38A2, ZNF175, SYP, ASGR2, TAS2R13, MPPED1, ADAMTS7, SEMA7A, SLC18A3, LRRN2, ALK, PPP1R9A, RRH, RNF128, B3GALT1,
SLC16A8, ASB4, TRIM68, CRMP1, SIGLEC9, NPAP1, HINFP, STMN4, PTPRR, ZNF219, RCBTB2, KIR2DS2, GPKOW, WNT3, NHLH1, ACTL8, COL5A3, TAB1, TRIM31, PDYN, CHST1, CRYBA4, STXBP5L, GFOD2, ZNF629,
ATP8B3, MC1R, KCNQ2, FSHR, RND2, PREX2, PLA2G4B, ST3GAL2, SACK1E, SLC2A10, ACTN3, LIN7B, GTPBP10, SLC6A1, GOLGA6B, FGF3, GPR137, NANOG, ARHGAP22, NPHP4, IFFO1, SLC9A5, SPEF1, ADAM18, EMSY,
FKBPL, PF4V1, MOSPD1, SELENBP1, CEBPE, ABHD8, DPF2, PCCA, CEACAM7, OR7C1, GP6, TFPT, GUCA2B, TLL2, PALM, HCN2, DPPA4, TRPV6, NMBR, TRNAU1AP, PLEKHA2, TTC9, ABCA1, CADM3, ROM1,
TAS2R3, GPR25, FMO3, RFX1, VAC14, CORO2B, EVX1, DNASE1L2, EFHC2, ZNF132, CYP2J2, RUNDC3A, TGIF1, BMP3, TET3, HMGA1, GJA3, LOC102725023, CCDC134, IFNA10, TAOK2, OTUB1, GABRQ, MLNR, PTPRN,
ADORA1, CYB5R5, BCL9, KIF25, ZIM2, PNLIPRP1, KIFC3, CES1, MYRIP, CYP2A7, SERPIND1, TPSD1, CDH9, CBX2, KCNJ16, RDH16, DNAAF11, CYP2A6, ZBTB7B, UBTD1, DLEC1, OR10H2, MCF2L2, TMEM158, OR1E1,
TAAR2, NEUROG3, MAG, PTGDR2, RAB36, ITGA8, CAPN9, HEYL, CABP1, KIR2DS4, NPHP1, KIF26B, PRSS23, HHLA1, ADCY2, PDGFRL, SGF29, CHD6, SPMAP2, SGSM2, PLA2R1, KALRN, NOS1AP, H4C7, DNAAF1,
BMP10, ZNF423, LMTK2, GPATCH2L, EPX, GRM7, TBKBP1, MAT1A, P2RX4, SPATA6L, IL20RA, DHX16, HTR1E, SHOX, OR1A2, GTPBP2, LSAMP, GNAZ, PRDM9, GRM2, CHI3L1, AANAT, GHRHR, ZNF613, KCNE1,
GDF10, ALAS2, KCNIP1, ZMYM3, P2RX6, MORN1, PECR, RFPL1, POLL, SNTB2, PNLIPRP2, OR1E2, GYPC, SEMA5A, CHRNA10, JHY, ARVCF, RGS6, BAIAP3, MAPK7, PTPRJ, ANKRD34C, GDF5, ZNRF2, RHCE,
SYT5, SPINT1, TTC23, PPFIA3, OTUD7B, IFNA16, RIT2, SMPDL3B, OR11A1, DOT1L, FCAR, OMP, GRIK4, LOC128966586, CPNE7, LRRC2, ARL4D, RAP1GAP, BEST2, S100A5, GATA1, PHF1, CLDN10, CTRL, G6PC2,
TRO, SPACA9, ECEL1, EPHB6, EPHB1, ZNF154, PAX4, SLC9A2, TMPRSS6, S1PR5, MS4A2, ACTA1, CRHBP, PEG3, BARX1, GEMIN7, LFNG, JPH2, TRAPPC14, TRIM21, ST3GAL1, PLEKHA4, BCL2L2, ARRB1, PCDHB6,
PDE9A, PARD6A, MED22, PPP1R13B, GPR31, IFT54, ZKSCAN4, OR2F1, AKAP5, ING4, DDO, ZNF507, DOC2A, ZPBP, CHRM2, NOL3, FFAR3, OPRD1, KATNIP, TMEM101, AK5, DGKQ, MPIG6B, ISYNA1, ATF3,
FLNC, PDE8B, SPICE1, A4GALT, TAC3, GABBR2, FOXH1, VENTX, SMIM41, GRID2, TCP10L, LY6G6F-LY6G6D, USP27X, RNF208, GPLD1, CYP4B1, FSCN2, CIITA, CFAP43, CABP5, PPARG, PKDREJ, TBC1D30, HRK, KCNC4,
GPC5, PLPP3, ILRUN, NPVF, ARHGAP26, GTF2F1, OR2W1, CCDC87, CAPN5, CMTR1, GABRA3, TPO, LPIN2, NLRP3, HRH3, TAPBP, CFAP45, MGAT4C, EPB42, LOC124903372, STEEP1, CATSPERB, TAGLN3, RADX, GUCA2A,
ATAT1, OR2S2, OR3A3, GPR37L1, DGKB, ANKMY2, INHBC, PLEKHH3, GHSR, SLC5A2, MAN1C1, GATA2, DYRK1B, CHRND, ETV3, PDE4A, TMEM140, IKBKB, ADAM11, VPS16, USB1, WBP2, TBCEL, PRSS53, OR12D3,
TJAP1, PIK3R2, ZNF358, PLCD1, RAPGEF3, L3MBTL1, IMPG1, SYN1, FGR, BEGAIN, FEZF2, ACSM3, HSFX2, CLK3, ZNF221, ARHGAP6, MS4A12, FCER1G, JUN, PAX3, DOCK3, GPR15, ZNG1A, CELF3, PIBF1,
GLI2, WIPF2, PHC1, IL1RAPL1, DENND2A, DNAAF8, GP5, TEX15, SCN9A, FAM234B, ATP7A, LBX1, GALNT8, PADI2, PAX7, OLIG2, SSTR3, TULP1, RAD54B, POU4F2, FOXN1, FKBP8, ACVR1B, NOX3, CD200R1,
PCDHGA10, DUSP21, KCNMB4, TMEM59L, ADAM2, TSNAXIP1, ADRA1B, AMH, FOXB1, FRY, HSF4, CCDC181, KLRC3, RPS6KA6, RLN2, SLC7A4, ENTREP1, CCL16, CCNJL, FAH, ANO2, ZNF74, CLDN8, NDUFAF5, DLGAP2,
MTMR7, WNT7B, IGF1R, KRT32, KLHL18, ZNF343, IRF2BP1, MYCT1, E2F4, ADCY10, SNCB, DNAI7, MOBP, IFNA7, EMX1, APEX2, CLCN1, IFT70A, STMN3, OR10H3, SPANXB1, TRPV2, MED25, HPSE2, NALF2,
RPRM, CALHM2, CFAP46, PROZ, MAP3K10, RCVRN, GPX5, CACNG1, HERC2, DIPK2B, GNB3, SARDH, RAD21L1, ADA2, HROB, CHIA, OR2C1, KIR3DL1, SCN11A, WNT6, GRIN2B, GABRB2, ZIM3, ACR, HTR1B,
BMP7, RAB40A, MAGEC3, GALNS, EDA, CIBAR1, TRIM10, NUDT13, MAGEB3, PRICKLE3, KLHDC3, ZXDB, RFX3, UPK3B, SLC6A5, LY6G5C, NTNG2, OR5I1, IFIH1, TGFB3, NCAN, GPRIN1, TRPC6, CES3, CALY,
PEX5L, PLSCR2, PCDHB13, DCSTAMP, MAP3K7CL, PRR14L, PLAAT4, PLEKHA8, CLDN11, PAQR5, BMX, UNC5C, OVOL3, SPTLC3, CCL4, TBX4, ELAVL3, RNF216, CHRM5, DRD3, PCDHA3, SEC14L4, ARHGEF7, SPANXA1, TEX12

Decreased expression (1000):
KRT14, ANXA3, OAT, MSMO1, PCNA, RUVBL1, SLC25A46, HACD2, IARS2, GOLT1B, YIF1A, MRPL3, ADI1, ORMDL2, AKT1, PSMG1, ASCC3, ZBTB11, HSPA4L, MYC, CDK7, POP5, TIMM9, SLC6A15, ZDHHC6,
CLOCK, UROS, SIGMAR1, CCT3, FGFBP1, PARP1, COMMD3-BMI1, MRPS16, MELK, TOMM70, UBA3, STUB1, PCMT1, ABCE1, INTS13, TMEM267, TIMM13, HMGCS1, CDKN3, CSK, TXNDC9, SLC35F2, KIF14, DCK, TM9SF3,
IDI1, MEMO1, WDR12, CMC2, CDK1, EMC6, ADO, PUF60, NDUFB1, PITPNB, DUS1L, COMMD3, G3BP1, CGGBP1, HEATR1, PTGES, SLC30A9, JTB, AHNAK2, SLC25A32, KRT7, MRPL12, PCBD1, GFUS, LGR4,
LAMC2, JPT1, MARCHF7, COL17A1, SNRPD3, FSTL3, CCT7, ALG3, ASDURF, TFB2M, KRT6B, FKBP3, IKZF5, ANP32E, H2AZ1, MPZL1, IL18, NIT2, TARBP1, RTCB, DDX10, FASTKD3, MRPL42, HPRT1, NNT,
TUBG1, NUP133, HSPE1, S100A2, CCNA2, RTRAF, LDHB, LOC124908558, UQCR10, PSMD10, TMEM168, CNBP, RNASE7, BZW1, SLC7A6, GRHPR, PTS, DNM1L, DMAC2L, ACOD1, RABGGTB, SMTN, XPO1, TSPAN3, SPRR1B,
AKAP11, EAPP, IBTK, WDR43, UBE2NL, SERINC1, RECQL, RABAC1, NCBP2, MRPS7, RGS2, TRAPPC3, SPCS1, SHOC2, MRPS15, TMEM185B, ORC6, ARL5A, RPS15A, CHPT1, SRMS, CLPB, TSPYL1, CSE1L, SAR1B,
CDCA3, NHP2, CH25H, SPDL1, CSRP2, CTPS1, ACOT9, CD164, LUC7L3, ZBTB35, MAD2L1, ELOVL6, IGFBP7, STOM, AGMAT, HLTF, MCUR1, UTP11, STAMBP, ZBTB24, RWDD2B, TUBB6, GADD45GIP1, PIK3R4, SRPRB,
OXCT1, CRTAP, SLIRP, CLIP4, KRT16, EDF1, SACS, TMEM33, CBX3, OSGEPL1, KRT6A, TAC4, MAP7, EPRS1, CDC123, LIPG, OXSM, PRELID3B, EXO1, TEFM, DCTN3, ITGA6, RALA, PYGL, ADRB2,
CAPN7, SLC41A3, SNX24, TMX1, NELFB, POLR2B, KIF23, DECR1, NPR2, CUEDC2, ZDHHC24, TACC3, HACD3, CCT6A, FHL2, NLRP2B, KIF5B, DNAJC9, SKP1, MST1R, ENTR1, RDH11, DKK1, TMEM147, TBCB,
COQ3, CNPY2, MRPL33, ARPP19, UCK2, NFIB, CD320, PLK1, NDC1, CCDC59, CSTA, ANKLE2, HSD17B10, DUSP14, ARMC1, PDLIM2, PMF1-BGLAP, GRPEL1, TASOR2, PITRM1, CIAPIN1, SOAT1, NDUFS8, SLC39A6, CNRIP1,
MED21, NOLC1, CDC25B, USP1, SLC39A4, PPIC, DCTN4, TTK, REXO2, ALDH18A1, SEC23A, GSK3B, ACTG1, TOR1AIP1, TDG, CCND1, YME1L1, SMC4, LRPAP1, GTF2H5, G3BP2, KRT81, IARS1, DHX29, LSM7,
HDAC2, RIOX2, SEH1L, SESN1, TMEM14A, HSD17B12, CDC20, FASTKD1, CHD1, SAC3D1, MRPL39, COMMD8, SNRPF, RXYLT1, FKTN, PBK, PALLD, PRKAG1, ZMYND11, ALG6, EFNB2, AVPI1, TAF1D, ADGRE5, TMEM131L,
DDX39A, POLR2F, SPRR2B, SLC12A2, ANXA7, ATP5MC1, CYP51A1, GGNBP2, RALB, GPN3, METTL8, XPNPEP1, CDK4, IDH3A, ACTR10, POLR2I, RSAD1, FRS2, RPS6KA1, PPP2CA, COL4A2, KIFBP, LAMB3, HDDC2, UBE2G2,
CEP55, BBIP1, SKIC2, NDUFB3, KRT10, FAM20B, NDUFA8, PAQR3, FAM216A, GET1, BUB3, CYB561D2, LYPLA1, EIF4E, S100A14, RWDD1, PWP1, CKS2, LDHD, ALDH1A3, TGFBR2, NRBF2, AIMP1, VCP, EXOC5,
CIRBP, GTF3C3, LYRM4, RAI1, TRIM9, CEP170, UBE2N, MRPL58, GNG10, CLCA2, CLTB, JMJD1C, RCOR1, DLGAP3, KRT17, HMMR, CRY1, CLIC4, NETO2, PRPF39, WDR18, CRLF3, ISCU, FJX1, TOP2B,
SRRD, GSTP1, RANBP6, IPO7, SKIC3, CCT4, PUM2, SNX17, VCPKMT, SHCBP1, C1GALT1C1, TARS1, TPX2, CCL19, UBE2V2, GMFB, NUP43, GMDS, SLC46A3, LYSET, GNA11, MICA, GGH, NME2, MCM6,
SGPL1, ELOVL4, BHLHE40, PRMT3, SDHB, HEATR3, HSP90AA1, BICD2, EZH2, NDUFAF4, UTP20, PSMD8, EMC8, DSG1, UFM1, CDK2, SNX19, RPL36AL, KIF2C, GSTA4, EFEMP1, COX17, AGPAT5, ARL6IP5, POLR2K,
RAB4A, VRK1, YRDC, C1QBP, CDK6, PFAS, EBNA1BP2, UCKL1, SNRPE, NDUFB6, SEC22A, PPA2, ATP5PF, LIN7C, CENPX, NME4, UAP1, DTL, APRT, MRPL30, ACE2, LRBA, CXCL13, SAR1A, HACD1,
KDSR, SSR1, RPS6, SERBP1, CHMP2B, BCL7B, NOC3L, CSTF3, HP1BP3, GUK1, CENPA, ALDH9A1, NUP54, TRPC1, LSM4, FLRT2, DDIT4, DCAF6, SMYD2, RPL36, BLMH, TRIAP1, DLGAP5, TMSB4X, EYA4,
U2SURP, RPS12, PMPCA, LAPTM4B, ALG9, UBP1, RNF220, RAN, PYROXD1, INTS12, FXYD5, SGCB, RACGAP1, LAGE3, TM7SF3, TMCO1, HNRNPF, IRX5, S100A3, DCBLD2, PSMB1, CALU, DDX5, BCLAF1, ACTR6,
PAICS, RPL6, FLNA, TECR, TMEM106B, CCDC6, PCDHB11, STMN1, HNRNPDL, PPP6C, DARS2, ACY1, TXNDC15, MAK16, KANSL1, CKLF-CMTM1, IRX4, NDUFS7, COCH, DENR, ETNK1, PIGP, MBNL2, DYNLL1, VPS4B,
PRPS2, WDR11, LOC128966597, COMMD1, CAB39, ITGB6, ODAM, SLC35A5, LBR, SEMA4D, ISG20L2, CAMLG, NPLOC4, EIF5B, TGFBI, PALM2AKAP2, TMEM38B, HSPD1, CHSY1, SLC25A2, NARS2, TWF1, ATP5F1D, KPNA2, ETFB,
POLE2, LGALS7B, HNRNPA2B1, ZMPSTE24, NUAK2, DSC3, CDC45, PHB1, SGCE, SRP72, SUMF2, GPSM2, SCAMP2, ANKRD40, CLIP1, TOP2A, NEK9, SNRPG, PRPF4, LDLR, LAS1L, RNF167, KIF20A, DDHD2, ANAPC5,
HNRNPAB, SLC22A5, MFAP3, CYCS, HSF2, COL4A1, MEX3C, CALD1, XPOT, ERLIN1, MIS12, PRDX1, CHIC2, BCAP29, CAPZA1, QDPR, DOLK, DNAJC1, DDTL, IMPDH2, ITPRID2, PRL, TOMM20, DGAT1, GRSF1,
NEDD4, EGFR, H1-10, F2R, HPS5, FIS1, TUBA1B, BRMS1L, LAMTOR2, SEC23IP, ATOX1, LPIN1, DDX46, HAX1, CD151, UTP3, TLCD3A, MOB4, MAPKAP1, YIPF5, COASY, CCNI, PARG, SRPX, RNASEH2A,
TGFBR1, CHUK, TRAPPC8, CNIH1, RFX5, ABITRAM, PNN, CEBPZ, RBM28, CAP1, PRMT5, PREPL, CBX1, FXN, KCNK1, CCNB2, TSNAX, CKAP2, ATP6V1G1, NUBPL, POTEF, SMG8, SERPINB6, NT5C, ARID4B,
TCEAL4, FER, TIMM23, ANKRD17, GTPBP4, DSG3, PDS5A, SSNA1, RPRD1A, PTDSS1, HSPB1, SGPP1, MCTS1, ABRAXAS2, TOM1L1, ABCF3, LANCL1, CD58, DAZAP1, ALG8, ATP5PO, DMAP1, AATF, COQ2, GPHRA,
SS18L1, NME1, HNRNPR, PEBP1, RPS5, ATP5ME, LIMA1, HCFC2, MTX1, UQCR11, AK2, SCAND1, TSLIG3A, MRPS33, NUP205, PPP3CA, HIKESHI, LAMB1, SFRP1, RAP1GDS1, HSD17B7, GET3, NAA10, ECHDC1, NSA2,
MCM10, SLC25A11, PALS1, PIK3C2A, PRKAA1, TOR1AIP2, FBXO7, PAIP1, CNOT9, RPS27A, CAVIN3, FAAP100, GOLPH3, MBIP, MGST2, IDE, BOP1, NR3C1, PEX3, GUF1, RMDN1, FOXD1, CHURC1-FNTB, CAPRIN1, DAAM1,
UBE2D3, RAB7A, RETREG3, DNAJA1, BIRC2, SLK, CARMIL1, COLGALT1, PCBP4, LBHD1, EIF4A1, DYNLT3, DNAJC10, PLEK2, CACYBP, MVP, TAF9, PLK2, DHCR7, SERPINE2, SUB1, MAP3K14, DONSON, EIF4EBP1, RPS4Y1,
UQCRQ, CLCN5, CNOT7, PDCD6IP, CENPM, RUSC1, REV3L, NPY, USP6, ALDH3A1, YTHDC1, TNFRSF12A, TUBA1C, KIF11, NIPSNAP1, VEGFC, MTDH, IRF8, WAC, DPM2, SC5D, DDC, PSMC4, POLA2, CARS2,
SUCLG2, TUFM, BUD23, RPL30, PSMA4, CCNE2, LNX1, SLC19A2, AIMP2, IFRD2, TCP1, SKIC8, CENPN, ADGRA3, ITGAV, LARP4, SERPINB1, CHMP6, NDUFC1, MRPS14, SNAPC1, MAPK9, IMP4, NUP37, RPP40,
RPL17-C18orf32, LSM6, MIDEAS, RFK, MPC2, PPCS, NMD3, PRDX4, OXLD1, MRFAP1L1, TENT5A, RBFA, ITGAE, MTPAP, CAPZB, ATG3, ST6GALNAC2, ASPM, YAP1, WDR82, NIP7, HADHA, TMEM208, FLT3, SRSF2,
RPS3A, NSMAF, SNRNP25, RANBP2, ATP5F1B, RHCG, GRAMD2B, UQCRC1, MICU2, WSB2, SDHAF1, MRPS35, MIA, DBF4, USP8, CASP7, PHTF2, RPLP1, REEP5, VTA1, BPNT2, PSMD3, CDC42SE1, ERI3, TSFM,
PNPO, SRSF3, DGKH, ESD, RPL35, IMPA1, CNTN1, COA3, DEPDC1, HOXC6, RPS17, GLMN, PPIA, REEP4, HADH, HMGXB4, GMPPB, WASHC3, ENOPH1, SET, RPLP0, KCTD3, PAXIP1, GALNT2, ATP5MJ,
FUT8, PIGH, BST2, KIN, NR1D2, DIPK1A, ACTN4, NTM, C1GALT1, ACSL3, UQCRFS1, RPS26, CPVL, ASAP1, MRPL17, GCSH, SCAF8, ATAD2, DAZAP2, ZNF593, RCOR3, PIGF, PES1, ACTA2, NSMF,
COX5A, PTER, NCLN, CDIPT, THBS1, STX17, IMPA2, WASHC4, GJB3, UBE2K, TRIM16, PHKB, AURKA, IL36G, ENDOG, PTGDS, UQCRH, INPP5A, PTPN12, FKBP14, SCHIP1, PTGES3, RPL39, TAB2, HOXA5,
CLASP2, LANCL2, TIMP3, RPL27A, SKAP2, ULBP2, KPNA4, HIGD1A, SNAI2, CKAP5, KLC1, GEMIN2, NOL8, UBA2, TGM1, CISD1, TMEM165, RETSAT, RPS27, KRT76, PLS1, GIN1, RLIG1, MTMR2, POLD4,
UBE3C, EIF4A3, BAG3, TXNDC5, NUP210, PLAGL1, DCXR, LRPPRC, SPTLC1, ACTR1A, GTF2E1, CSNK1G3, MKI67, SLC25A44, INSIG1, BACE2, RNMT, TUG1, RPL41, ARGLU1, ECHS1, RPH3A, AASDHPPT, RBBP7, SLTM,
CHEK1, NAA15, PAAF1, TNFRSF10B, RPP38, NEK7, ERG28, IL13RA2, TMEM135, RYK, MRPL19, CD47, WDR83OS, PUS7, HNRNPA3, PSMA3, GOLGA4, POLA1, CDCA4, EEF1A1, DNA2, MTHFD2, WTAP, TMEM50A, LGALSL

Gene set: CRCGN015_MCF10A_48H:J24
2,2',5,5'-tetrachlorobenzidine 11.22 um perturbation at 48 h in MCF10A (Carcinogenome)
